LJP009 A375 24H-ALW-II-38-3-10
Homo sapiens, Enrichr library LINCS L1000 Chem Pert

Set type: genes differentially expressed after treatment with a drug or compound
Resource: https://clue.io/

Up-regulated or higher (47):
ABCC3, TM9SF3, MVP, ASPH, LMO3, DAPK1, SRSF5, PHKB, IMPDH2, STK26, GSTA4, CREG1, SASH1, ME2, EPS8, MAFF, ACTG2, C14orf132, GBP2, CXCL13, CLCN3, ALDOA, ZIC1, GSN, ACTA2,
CHI3L1, OBSL1, GPX1, CSRP1, TRIM2, LOC100505650, NR4A3, VSIG4, EMP1, FAR2, MT1E, MAN1A1, ATP9A, MT1X, SPRY1, SCCPDH, BEX3, GNAQ, CD55, MT1M, TFAP2A, PLPP3

Down-regulated or lower (55):
- DNAJB1 (DnaJ heat shock protein family (Hsp40) member B1)
- MUC4 (mucin 4, cell surface associated)
- HOXA5 (homeobox A5)
- ZFP36L1 (ZFP36 like 1 zinc finger CCCH-type)
- BNIP3 (BCL2 interacting protein 3)
- SERPINE2 (serpin family E member 2)
- PDZK1 (PDZ domain containing 1)
- MS4A1 (membrane spanning 4-domains A1)
- ZNF395 (zinc finger protein 395)
- ODC1 (ornithine decarboxylase 1)
- MKNK2 (MAPK interacting serine/threonine kinase 2)
- ID3 (inhibitor of DNA binding 3)
- SERPINA1 (serpin family A member 1)
- HMGCS1 (3-hydroxy-3-methylglutaryl-CoA synthase 1)
- CDC42 (cell division cycle 42)
- MAGEA6 (MAGE family member A6)
- PAX5 (paired box 5)
- MCUR1 (mitochondrial calcium uniporter regulator 1)
- ACKR3 (atypical chemokine receptor 3)
- ALDOC (aldolase, fructose-bisphosphate C)
- SLC26A3 (solute carrier family 26 member 3)
- FGG (fibrinogen gamma chain)
- CA12 (carbonic anhydrase 12)
- CALD1 (caldesmon 1)
- CYP1B1 (cytochrome P450 family 1 subfamily B member 1)
- FLRT2 (fibronectin leucine rich transmembrane protein 2)
- THY1 (Thy-1 cell surface antigen)
- UPP1 (uridine phosphorylase 1)
- TUBB2A (tubulin beta 2A class IIa)
- VPREB3 (V-set pre-B cell surrogate light chain 3)
- MAGEA12 (MAGE family member A12)
- KRT5 (keratin 5)
- LCP1 (lymphocyte cytosolic protein 1)
- CD36 (CD36 molecule (CD36 blood group))
- MME (membrane metalloendopeptidase)
- LY86 (lymphocyte antigen 86)
- CDC25A (cell division cycle 25A)
- TRIB3 (tribbles pseudokinase 3)
- EPHX1 (epoxide hydrolase 1)
- KRT6A (keratin 6A)
- SNN (stannin)
- SQOR (sulfide quinone oxidoreductase)
- SLC16A3 (solute carrier family 16 member 3)
- GUCY1A1 (guanylate cyclase 1 soluble subunit alpha 1)
- H2BC8 (H2B clustered histone 8)
- RBP1 (retinol binding protein 1)
- MAGEA3 (MAGE family member A3)
- SHC1 (SHC adaptor protein 1)
- IRAG2 (inositol 1,4,5-triphosphate receptor associated 2)
- EPHA3 (EPH receptor A3)
- OGN (osteoglycin)
- IGF1 (insulin like growth factor 1)
- RGS2 (regulator of G protein signaling 2)
- AK4 (adenylate kinase 4)
- ATG3 (autophagy related 3)
